# CMBL

Organism: Homo sapiens
Source: CM4AI KOLF21J CRISPRi Gene Perturbation Atlas, Harmonizome

Up-regulated genes (271):
ABCA12, ABHD14A, ABI3BP, ACER1, ACKR3, ACOT1, ACOX2, ADCY4, ADGB, ADIRF, ANAPC2, APH1B, AQP11, AQP5, ARMC5, ARSL, ASB5, ASIC1, ATP2B3, AZU1, B3GALT2, B4GALT2, BAAT, BBS5, BEND2,
BIN2, BNC2, BRDT, BTN1A1, C13orf46, C17orf113, C17orf78, C19orf38, C1QL2, C1R, C4orf50, CA2, CAPN9, CATSPERH, CCDC86, CCDC88B, CD38, CD5, CDC20B, CDCP2, CDH6, CEP19, CERKL, CFAP99, CIMAP1D,
CIMIP4, CISH, CKM, CLEC4G, COL20A1, COLEC11, COX7A1, CPED1, CPTP, CRHBP, CRIP2, CSAG1, CXCL16, CYC1, CYFIP1, DEFB108B, DLG1, DNAAF8, DNAH2, DUSP18, DZANK1, EGFLAM, EPHX4, ERICH6, EVPL,
F13B, FABP5, FAM151A, FAM209B, FAM50B, FATE1, FCN3, FGF8, FGF9, FOSB, FOXP2, FOXP3, FPR3, FSTL4, FXYD2, GAD2, GCC2, GJB3, GLB1L, GLTP, GNG3, GPR12, GPR146, GPR22, GPR82,
GPX2, GRXCR2, GUCY2F, GULP1, HAAO, HORMAD2, HRG, HSD17B1, HSD17B8, HSD3B7, IDH3G, IFIT1, IGSF11, IMPG2, INHA, IRF5, IRGM, ISM2, ITGA11, ITGA4, ITIH4, KCNA6, KCND3, KCNJ11, KCNJ8,
KCTD7, KLB, KLK11, LAMTOR4, LBHD2, LBR, LCN1, LCNL1, LEF1, LOC112694756, LOC122539214, LOXHD1, LRRC3, LSMEM1, MAZ, MCRIP1, MDGA1, MESP2, MIB1, MICOS10-NBL1, MIS18BP1, MS4A4A, MTMR11, MTTP, MUC6,
MXD1, MYBBP1A, MYH15, MYO16, MYOM1, MYOM3, NCLN, NHEJ1, NKPD1, NME8, NPPC, NR4A2, NRROS, NT5C2, NTSR1, NUDT18, NUSAP1, NUTM1, ODAD1, ONECUT2, OR10A6, OR2F1, OR2L5, OSBPL7, PAGE4,
PAPPA2, PARL, PCCA, PCDH19, PCDHA2, PCDHGC3, PDK3, PDXP, PEAR1, PHF24, PILRB, PIWIL2, PIWIL3, PLCXD3, PLD1, PLK3, PLXDC1, POLK, POU5F2, PRSS48, PRUNE2, PSD4, PSG3, PTGDR, PTGER4,
PTGR3, RAI2, RAMP1, RASA4, RASAL3, RBM12B, REEP6, RFPL4B, RGS14, RHOV, RNF222, RSAD2, RUFY4, RUNX2, SAG, SAMD11, SAMD8, SCARA5, SCIMP, SERP2, SF3B6, SFTA2, SHOX2, SLC10A4, SLC16A6,
SLC22A13, SLC22A14, SLC22A24, SLC23A3, SLC24A5, SLC25A4, SLC35H1, SLC36A2, SLC49A3, SLC4A9, SLC51B, SLC5A9, SMTN, SORBS2, SP140L, SP6, SPEF2, SRGN, SRRM5, ST13, STAB2, SYCP3, TAS2R46, TBXT, TCEANC,
TEKT2, TFPI, THSD1, TLE6, TLR4, TMEM179, TMPRSS11A, TNFRSF19, TPH1, TPRG1L, TPSD1, TRPV2, TSKS, TSPAN8, WDR64, WFDC8, XKRX, YIPF7, ZFP36, ZNF25, ZNF285
